# GBR-12935

Organism: Homo sapiens
Source: Enrichr library LINCS L1000 Chem Pert Consensus Sigs
Set type: genes differentially expressed after treatment with a drug or compound
Resource: https://maayanlab.cloud/sigcom-lincs/#/Download

Up-regulated or higher (246):
DSTN, DPYSL2, DSE, BANK1, STEAP3, DIRAS3, TFF3, SMARCA1, LAMC2, PTPRE, FUS, MALL, CNMD, BTN3A2, BDKRB1, PAEP, PCSK1, CAV1, ITPR3, ADNP, SI, SFTPA2, SLC38A2, SLC1A5, DUSP4,
IRF1, FASN, HMGCR, EIF4A3, PCSK2, NPY, RESF1, LCP2, CCL8, GRWD1, HMGB3, AVL9, HMGB2, CD27, PEG10, TLK1, OTULINL, SERPING1, PSMB8, MEP1A, CHAC1, TOX3, ABCG2, CLIC5, ETS2,
TSPAN8, FADD, SRSF7, ASNS, SST, SLC7A5, RUNX3, AMPD3, RNF167, CCND1, JAG1, IGLL1, ASS1, SRD5A1, MID1IP1, XK, ACOT9, MSMO1, TNFRSF17, NXF3, CALB1, HINT1, ENO2, CDH17, U2AF2,
NVL, MCM2, EPB42, MEAF6, TRAF5, MYC, ASCL1, TSPAN12, CKB, SPOCK2, TUBB, NCOR2, HACD1, CYP51A1, TARBP1, PMEPA1, TMEM87A, TRIB2, BIK, TARP, RGS1, APMAP, SIAH2, PRKAR1A, SERPINB1,
HOXC6, CDC25B, FDPS, PNN, ECI2, CHN2, TFRC, MED24, ADA2, SECISBP2L, JAKMIP2, HOXB7, IGFBP2, LAMB3, DHCR7, SLCO1B3, ATP8A1, VEGFA, LRFN4, IFNG, GADD45G, ACLY, PTTG1, SERPINE2, PHKA1,
TOR4A, MISP, IGFBP6, CALCA, CDK4, NCK1, CNIH4, ACTC1, POU2AF1, KCTD5, ADAMDEC1, PODXL, EGLN3, STAM, GAS6, SERPINI1, STX1A, GPI, ADGRG2, CD81, WDR45B, HMGXB4, CXCL13, PLAUR, SFTPB,
PLPP2, CLIC4, IRF4, GIMAP4, IMP3, NASP, IDO1, NUMA1, NSG1, ST6GALNAC5, VIL1, RBM34, XCL1, SIRT3, LGALS8, CDC20, SUSD6, PHLDA2, TRIM36, NRN1, TOB2, NPR3, NUP62, EPCAM, SLPI,
TSC22D1, PIM2, CXCL9, CH25H, BHLHE41, MET, SPINT2, S100A6, UBE3B, CYBRD1, HLA-DQA1, FBXO11, PKM, GAL, SCNN1A, C1QA, FDFT1, NR4A2, CACNB2, ZBED2, SCD, RPRD2, CD9, GGCT, GALNT3,
SLC35G2, DBF4, CD247, IMPA1, CAPG, CCL18, CAV2, LCK, NAB2, C1QB, PLCB3, DHCR24, DUSP5, PON2, RAB38, PYCR1, LEPR, FIS1, SIRT1, MLPH, PLAAT4, KLK10, VAMP1, TENT5C, CCL13,
PLK1, ELOVL5, HAPLN1, MUC16, U2SURP, NELL2, PRKCH, ACP5, ITK, ISOC1, SHMT2, SQLE, SLC12A7, LGALS3BP, SPON1, SACM1L, BCL2L1, ARMCX2, FAM3C, EGR2, JCHAIN

Down-regulated or lower (248):
ABAT, ABL1, ACKR3, ACTA2, ADAM10, ADD3, ADGRG6, ADGRL2, AHSG, ALB, ALDH1A2, ALDH4A1, ANGPT1, ANGPTL2, ANKRD28, APOH, AQP1, ARHGEF40, ASB13, ATP11B, ATP6V0D1, AZGP1, BAD, BCL2A1, BEX1,
BHMT, BICC1, BID, BIRC2, CA2, CCT2, CD300A, CD36, CDK5, CFD, CHIC2, CHMP4A, CHST2, CLTB, CNN3, CNOT4, CNPY3, COBLL1, COL15A1, COL4A5, COL5A1, COL5A2, COLEC12, CRIP1, CRYAB,
CSRP2, CX3CR1, CXADR, CXCL1, CXCL5, CXCL6, CXCL8, CYB5A, CYB5R2, DCHS1, DCN, DENND5A, DHRS2, DIO1, DKK3, DLC1, DNAJA3, DUSP1, EDN3, EFEMP1, EFNB3, EIF2S1, EIF5A, ELANE, ENC1,
EOGT, ERP44, EXT1, FABP4, FARP1, FBLN2, FBLN5, FBN2, FEZ1, FGFR3, FHL1, FILIP1L, FMO1, FN1, FNDC3B, FOXC1, FPR1, FRY, GABRP, GADD45A, GAMT, GAS7, GATA3, GATM, GNG11,
GPC3, GPX2, GSTM3, HBB, HEY1, HS2ST1, HSPA13, HSPA1A, HSPA2, HSPB8, HTRA1, ID1, IFI6, IFT20, ISL1, ISLR, KANK1, KCNJ15, KCNJ16, KLF9, KLK5, KRT23, KRT5, LAMB1, LGALS1,
LIMCH1, LMO2, LOXL2, LYZ, MAN1A2, MDFIC, ME2, MEIS2, METRN, MFSD1, MGP, MICB, MN1, MNDA, MORC4, MOXD1, MTCL1, MUC5AC, MX1, MX2, MYBPC1, NBEA, NCALD, NCAM1, NDRG2,
NEDD9, NF2, NME4, NOSIP, NOTCH2NLA, NOX4, NQO1, NR2F2, NXN, ORM1, PAX6, PBX3, PCDH17, PCOLCE, PCSK1N, PDE10A, PDE4B, PDGFD, PDGFRA, PDPK1, PDZK1, PIN1, PLBD1, PLIN2, PLPPR4,
PLTP, PMM2, PNMA8A, PPL, PPP1R13B, PRAME, PROM1, PTPRD, RAB29, RBMS1, RCAN1, RECK, RIPK4, RNF128, ROBO1, RTN2, S100A12, S100A8, S100A9, SAMD4A, SCGB1D2, SCGB2A2, SCUBE2, SEMA3C, SEMA5A,
SERPINA1, SERPINA3, SERPINA5, SERPINA6, SERPINB2, SFRP1, SGK1, SLC4A4, SNX10, SOCS2, SORBS1, SPARC, SPINK1, SPOCK1, SRC, SRPK1, SRPX2, STC2, STUB1, SVIL, SYNM, TBX3, TCF4, TDRD7, TEX10,
TFAP2C, TGFBR3, THBS2, TIMP3, TLE4, TMT1A, TNIP1, TP63, TRIM29, TUFT1, TXNDC9, UCHL3, UGT2B28, UPK1B, URI1, VCAM1, VCAN, VTCN1, VWF, XPNPEP1, ZEB1, ZNF423, ZNF91
